CRCGN016_MCF10A.WT.HP_24H:N01
Homo sapiens, Harmonizome dataset Carcinogenome Chemical Perturbation Carcinogenicity Signatures

benzene 98.3 um perturbation at 24 h in MCF10A.WT.HP (Carcinogenome)

Set type: small molecule perturbation
Association: gene-small molecule perturbation associations by differential expression of gene following small molecule perturbation
Measurement: gene expression by L1000 assay

Increased expression (22):
- ADGRE5 (adhesion G protein-coupled receptor E5)
- TBPL1 (TATA-box binding protein like 1)
- CHAC1 (ChaC glutathione specific gamma-glutamylcyclotransferase 1)
- CXCR4 (C-X-C motif chemokine receptor 4)
- CHN1 (chimerin 1)
- OLFM1 (olfactomedin 1)
- COQ8A (coenzyme Q8A)
- TENT4A (terminal nucleotidyltransferase 4A)
- C5 (complement C5)
- MAGEA8 (MAGE family member A8)
- HYOU1 (hypoxia up-regulated 1)
- SPRED2 (sprouty related EVH1 domain containing 2)
- MMP2 (matrix metallopeptidase 2)
- RBPJL (recombination signal binding protein for immunoglobulin kappa J region like)
- PTPRK (protein tyrosine phosphatase receptor type K)
- CDK3 (cyclin dependent kinase 3)
- BMP4 (bone morphogenetic protein 4)
- CDKL1 (cyclin dependent kinase like 1)
- ZNF154 (zinc finger protein 154)
- LRRC2 (leucine rich repeat containing 2)
- RPRM (reprimo, TP53 dependent G2 arrest mediator homolog)
- POPDC2 (popeye domain cAMP effector 2)

Decreased expression (18):
DYNLT3 COG2 HACD3 PMM2 LAP3 CAB39 REEP5 ARID4B RPS6KA1 MSMO1 CIAPIN1 ALDOC MTERF3 TLCD3A POLR2I SYNGR3 QDPR TSLIG3A
